# BRD-K45787391

Organism: Homo sapiens
Source: Harmonizome dataset LINCS L1000 CMAP Chemical Perturbation Consensus Signatures
Set type: small molecule perturbation
Association: gene-small molecule associations by differential expression of gene following small molecule perturbation
Measurement: gene expression by L1000 assay

Increased expression (2):
- ZBTB10 (zinc finger and BTB domain containing 10)
- CDC14B (cell division cycle 14B)

Decreased expression (7):
- POLR2I (RNA polymerase II subunit I)
- ERCC1 (ERCC excision repair 1, endonuclease non-catalytic subunit)
- CAPNS1 (calpain small subunit 1)
- TMEM147 (transmembrane protein 147)
- TBCB (tubulin folding cofactor B)
- GMPS (guanosine monophosphate synthase)
- DUOX1 (dual oxidase 1)
